Gene set: estrogen_human_MCF-7 cells_GSE11324_ligand:90
Species: Homo sapiens
Database: Enrichr library Ligand Perturbations from GEO
Study: GSE11324
Set type: genes differentially expressed after treatment with a ligand
Resource: http://www.ncbi.nlm.nih.gov/geo/

Up-regulated or higher (507):
ABAT, ABCD3, ABCE1, ABHD2, AGR2, AGR3, AHSA1, AIMP1, AMD1, AMMECR1, ANKRD36B, ANLN, ANP32E, ARFGEF1, ARHGEF26, ARL13B, ARMC1, ARRDC3, ARRDC4, ASNSD1, ATAD2, ATF1, ATP13A3, ATP6V1C1, ATR,
B3GALNT1, BAZ1A, BBX, BCAS2, BCLAF1, BIRC2, BIRC6, BMI1, BRCC3, BRIP1, BRIX1, BTAF1, BUB3, BZW1, C1orf226, C2orf69, C6orf120, C6orf141, CA12, CA2, CALCR, CAND1, CAP2, CAV1, CBX3,
CCDC47, CCDC59, CCNA2, CCNE2, CCNH, CCT2, CDC6, CDC7, CDCA7, CEBPZ, CENPK, CEP55, CHAC2, CHD1, CHRNA5, CIPC, CLK1, CMTR2, CNOT8, COPS5, CPNE3, CRNKL1, CROT, CSE1L, CTPS1,
CTR9, CXCL12, DARS1, DBF4, DCPH1, DCTN6, DCUN1D4, DDX1, DDX18, DDX21, DEK, DEPDC1, DEPTOR, DHX15, DHX29, DHX36, DHX40, DKC1, DKK1, DLGAP5, DMTF1, DNAJA1, DNAJB14, DNAJC10, DNTTIP2,
DTL, DUXAP9, DYNC1I2, DYNLT3, EDEM3, EFR3A, EGR3, EIF1AX, EIF2A, EIF2S1, EIF3J, EIF4A2, EIF4E, EIF5B, ELF1, ELOVL2, EMB, EMC2, EPRS1, EPS15, ETF1, EXOC5, FABP5, FAM216A, FAM217B,
FANCL, FBXO5, FEM1C, FIGNL1, FKBP5, FOS, FREM2, FYTTD1, FZD6, G2E3, GALNT4, GALNT7, GASK1B, GDI2, GEMIN5, GLA, GMFB, GMNN, GNA13, GNL2, GNL3, GNPNAT1, GOLT1B, GORAB, GPBP1,
GPD1L, GREB1, GSKIP, GTF2F2, GTF2H2, GTPBP4, HACD2, HAT1, HAUS1, HCK, HEY2, HIF1A, HLTF, HMGB1, HMMR, HNRNPU, HOMER1, HOOK1, HS3ST3A1, HSP90AA1, HSPA13, HSPA8, HSPH1, IARS1, ICE1,
IGFBP4, INPP4B, INTS13, INTS2, IPO7, KCTD3, KICS2, KIF11, KIF21A, KIF5B, KLK11, KPNA3, KRT13, KTN1, LARP4, LDHA, LINC01087, LMBR1, LOC100133660, LOC100288985, LOC100506325, LOC100506966, LONRF2, LRIF1, LRP8,
LRRC58, LYAR, MAK16, MAN1A1, MAP3K7, MAP4K3, MAP4K5, MAPK6, MASTL, MATR3, MBD4, MBOAT1, MCM10, METTL8, MFN1, MPHOSPH10, MREG, MRPL1, MRPL3, MRPS35, MSH2, MSMB, MTERF3, MTIF2, MTR,
MYB, MYBL1, MYC, MYO5C, NAA50, NAE1, NARS1, NARS2, NBN, NBPF10, NBPF14, NCBP1, NCOA4, NDC80, NDUFAF4, NEAT1, NECAB1, NEDD1, NEK7, NEMF, NETO2, NFXL1, NHERF1, NMD3, NOC3L,
NOL11, NOL8, NOLC1, NOP58, NPY1R, NRCAM, NRIP1, NT5C3A, NUDCD1, NUP107, NUP35, NXT2, OLFML3, ORC3, OTUD6B, OXR1, PAICS, PAK1IP1, PALB2, PCNA, PCP4, PDZK1, PGM2, PGR, PIGW,
PIK3R1, PKIB, PLOD2, PLS1, PMAIP1, PNN, PNPLA8, PNPT1, POC1B, POGLUT1, POLE2, POT1, PPAT, PPIF, PPIG, PPIP5K2, PPM1K, PRMT3, PRMT6, PRP4K, PRPF38B, PRPF40A, PRSS23, PSMD12, PSTPIP2,
PTER, PTRH2, PUS7, QSER1, RAB30, RAB31, RABEP1, RAD50, RAD51AP1, RAMP3, RANBP2, RANBP6, RAPGEFL1, RARS1, RASGRP1, RB1CC1, RBBP8, RBM25, RECQL, RERG, RET, REV3L, RFC3, RFC4, RGPD5,
RGPD8, RHOBTB1, RHOBTB3, RINT1, RIOK1, RLN2, RMI1, RNF13, RPAP3, RPF2, RPP40, RPS24, RPS6KB1, RRM2B, RRP15, RSL1D1, RUBCNL, SACS, SBDS, SCAMP1, SCOC, SCYL2, SEH1L, SELENOT, SEMA3C,
SERBP1, SF3B1, SFXN2, SGK1, SGK3, SGO2, SHLD2, SHOC2, SHPRH, SIAH2, SIGLEC15, SKIC3, SLC16A6, SLC19A2, SLC22A5, SLC25A32, SLC26A2, SLC38A1, SLC38A2, SLC39A10, SLC39A6, SLC47A1, SLC6A14, SMARCA5, SMC3,
SMC4, SNAPC1, SNHG1, SNHG15, SNHG16, SNRPD1, SNX10, SOCS4, SPAST, SPOPL, SRFBP1, SRM, SRP19, SRP54, SRP72, SRSF1, SRSF10, SRSF2, SRSF7, SSB, STAG2, STC1, STC2, STK26, SUCO,
SUPT16H, SYAP1, SYBU, SYNDIG1, SYTL2, SYTL5, TAF1D, TAF9, TAX1BP1, TBC1D23, TBK1, TBPL1, TCERG1, TFF1, TFRC, THAP12, THAP9-AS1, THOC2, TIAM1, TIFA, TIGD1, TIPARP, TIPIN, TMA16, TMED2,
TMED7, TMED8, TMEM164, TMEM181, TMEM64, TMTC3, TOGARAM1, TOP1, TOP2B, TOPBP1, TOPORS, TPBG, TPD52L1, TPR, TPTE, TRIM59, TRMT10C, TRNT1, TRPS1, TTC14, TTC3, TTK, TXLNG, TXNDC16, U2SURP,
UBA2, UBA6, UBE2N, UBE2Q2, UBLCP1, UCK2, UGCG, UGDH, UHRF1, UPF2, USP1, USP16, USP31, UTP23, VAMP7, VPS37A, VRK1, WASHC4, WDR12, WDR3, WDR36, WDR43, WDR75, WHRN, WWP1,
XPOT, ZBTB11, ZBTB2, ZBTB41, ZBTB6, ZC3H14, ZC3H15, ZDHHC23, ZHX1, ZMPSTE24, ZMYND11, ZNF12, ZNF14, ZNF146, ZNF195, ZNF239, ZNF260, ZNF267, ZNF268, ZNF322P1, ZNF354A, ZNF367, ZNF516, ZNF566, ZNF600,
ZNF680, ZNF823, ZNG1A, ZNG1F, ZRANB2, ZUP1, ZWILCH

Down-regulated or lower (92):
ADGRD1 AHRR ALDH1A3 ANG ANKRD35 APOBEC3A APOBEC3B ASB9 B3GALT4 BAK1 BDKRB2 BIK BLNK BMF BST2 C11orf52 CALML5 CAPG CERS4 CLDN9 CMPK2 CRIP1 CSRNP1 CYP1A1 CYSRT1
DDB2 DEPP1 DHRS3 EFNA1 EGLN3 ELF3 EPB41L4A-AS2 EPN3 FAM174B FBXO6 FFAR2 GABARAPL1 GLMP GRHL3 GSEC H2AC18 HCAR3 HEXIM2 HILPDA ID1 IFI27 IFI35 IFIT1 IGFBP3 IL10RB
IL1R1 INAVA IRF7 IRF9 ISG15 KISS1R LOC100507516 LOC400099 LOC653602 LRRC10B LYPD3 MAB21L4 NUPR1 NYNRIN OAS1 PCDH8 PP14571 PPL PRR15 PSCA RAB26 RND1 RNF43 SAT2 SELENOM
SELL SERHL SIL1 SLC31A2 SMIM5 SOX9 SP6 SPSB2 TBC1D2 TCF7L1 TENT5B TMEM140 TMEM45B TP53INP2 VPS9D1 WFDC21P ZFYVE19
